# ODAD1

Organism: Homo sapiens
Source: CM4AI KOLF21J CRISPRi Gene Perturbation Atlas, Harmonizome

Up-regulated genes (337):
AADACL4, ABCA9, ACADL, ADAM20, ADAM8, ADCY2, ADGRD1, ADGRF5, ADH1A, ADRB2, AFF4, AGO4, AKAP14, ALKAL1, AMOT, ANGPTL3, ANKRD30B, ANXA13, AOC1, AP5B1, APOBEC3G, AREL1, ARHGEF33, ARID3A, ARID5A,
ARMH4, ARSB, ASCL2, ATP6V1E2, B9D2, BCAN, BDKRB2, BIRC7, BMP3, BPIFB1, C1orf115, C1orf167, C2CD2, C2CD4B, C2orf78, C3orf80, CA5A, CAPS, CARD6, CASP4, CASQ1, CASQ2, CCDC183, CCDC27, CCNA1,
CCR9, CD177, CD27, CD274, CD8B, CDK2, CELSR3, CERT1, CHCHD1, CHPT1, CHRNB3, CHRNB4, CIMAP1D, CITED1, CKM, CLCNKB, CLDN22, CLDN34, CLEC1A, CLEC4C, CMPK2, CNDP1, COPS7B, COX7A1, CPB2,
CRB1, CRX, CRYBB3, CXCL2, CXCR5, CXorf58, CYGB, DAO, DCLRE1A, DDX60L, DEF6, DEFB134, DHRS2, DHX33, DOCK2, DPPA3, DQX1, DST, EBNA1BP2, EEF2KMT, EHHADH, EIF4E, ENOX2, ETV3L, EXOSC7,
FAM151A, FAM228A, FAM3D, FANCD2OS, FBP1, FBXL15, FGF7, FKBP1C, FNDC11, GABRA4, GABRG1, GBX2, GFY, GGACT, GJB1, GLIPR1L2, GNRH1, GOLGA6C, GOLGA8J, GOLGA8R, GPBAR1, GPR137B, GPR52, GSG1, GSTK1,
HAL, HAPSTR2, HAS1, HIGD2A, HIVEP3, HMGB4, HSDL2, HSPA1L, HTR4, IFITM10, IGSF22, IHO1, IL36G, INSRR, IRX5, ITGB3, ITK, ITPKA, KCNJ5, KCNK5, KIF19, KIRREL2, KISS1, KLF4, LDHAL6B,
LGALS4, LIF, LMNTD2, LOC114841035, LRRC70, LRRC73, LTF, LY6G6C, LYG2, LYPD5, LYZL6, MAEL, MAGEA4, MAP10, MAP4K2, MARCHF7, MATCAP1, MATCAP2, MEIOB, MFAP4, MFSD6L, MGAM, MMEL1, MOG, MOGAT3,
MPHOSPH9, MPIG6B, MST1R, MTCL2, MUC19, MYH3, NARF, NAT2, NBPF20, NCBP2AS2, NCCRP1, NDP, NDUFA7, NEIL1, NOX1, NPIPA6, NPPC, NR0B1, NR4A3, NRSN1, NTAN1, NTRK2, NUDT18, NUTM1, OIT3,
OR10A2, OR14A16, OR2A42, OR51I2, OR52E5, OR7D2, ORM2, OVCH2, P2RY6, PABPC1L2B, PADI4, PARP10, PAX7, PCDHGA4, PDK4, PFKFB1, PIH1D2, PITPNB, PKP3, PLA2G10, PLA2G4B, PLAAT2, PLAAT5, PLCD4, PLP2,
POPDC2, POTEC, POU2F1, PRDM1, PRELP, PRICKLE4, PRKAB2, PRSS21, PRSS55, PSORS1C2, PSTPIP1, PTBP1, PTBP2, PTGER2, PTPN7, PTPRQ, PURA, PYGO1, RAB27B, RARG, RASA1, RASSF4, RFNG, RGPD5, RNF112,
ROPN1B, RPE65, RSPH6A, RUFY4, RWDD3, RYBP, SALL3, SAT2, SCRT2, SCT, SDSL, SEPTIN12, SERPINA6, SERPINE3, SFXN3, SGCZ, SGMS1, SH3GL2, SHISA5, SIGLEC7, SIRPA, SLA2, SLC22A15, SLC22A31, SLC5A10,
SLC5A8, SLC6A7, SMARCD2, SMIM41, SMIM47, SPDYE2B, SPEF2, SPINK4, SPINT4, SPMIP3, SRARP, SRL, STMP1, STX12, SUSD2, TAS1R1, TBX1, TBX19, TC2N, TDRD1, TERB1, TEX38, TGM1, THUMPD3, TIGD1,
TLR4, TMEM163, TMEM221, TMEM229A, TMEM275, TMIGD3, TMPRSS6, TNFSF13, TNNI1, TRAF3IP3, TRARG1, TRIM14, TRPV3, TSSK4, TTC34, TTLL9, UBALD1, UNC93A, USH1G, USP42, VILL, ZBED6, ZBTB16, ZBTB32, ZC3H15,
ZDHHC11, ZIK1, ZNF441, ZNF492, ZNF497, ZNF524, ZNF622, ZNF623, ZNF667, ZNF705D, ZNHIT6, ZSCAN22
